Gene list: GPAT3
Species: Homo sapiens
Database: Harmonizome dataset LINCS L1000 CMAP CRISPR Knockout Consensus Signatures
Link: https://ncbi.nlm.nih.gov/gene/84803
Set type: gene perturbation
Association: gene-gene associations by differential expression of gene A following perturbation of gene B
Measurement: gene expression by L1000 assay

Increased expression (250):
KRT19, KRT7, CRABP1, CDC42, NVL, MYO1B, PIP, IGFBP6, SGCE, FOSB, CEP15, AREG, MCL1, PBX3, THBS2, RTN2, ZNF721, PDLIM1, CADM1, NEAT1, TNNC1, INHBA, ARHGAP29, MAP7, FXR1,
TTN, HSPA1A, FST, CTSZ, APOLD1, MMP3, TFPI2, ZNF652, PEG10, SFRP4, CTNNAL1, KRT18, TFAP2C, GUSBP3, XIC, DKK1, PDE4DIP, MB, DUSP1, CRYAB, PTGS2, STMN2, KLF6, TMPRSS4, MAB21L2,
DEPTOR, THBS4, MYL2, CLDN8, CKM, SPINT2, KCTD12, BTF3P11, EIF2S3, HAUS2, TNNI1, SFRP1, TNNC2, SLC1A1, TAGLN2, MIR22HG, CHGB, TFRC, ADAMTS1, AGTR1, SLCO3A1, RAD23B, PIEZO2, MYH2, MYL1,
MYL11, FBN1, THBS1, CALCRL, DPYSL2, CEL, NPIPB3, ACTA1, APH1A, ZW10, MLF1, ACTN2, AP1S1, CSRP3, RSL24D1, THBD, TSPYL5, C2CD5, PDGFRL, AKT3, GDE1, GAS6, CNIH4, ZNF331, NR4A2,
CDH11, ESRP1, LRRC15, PRR11, HMGCS1, TNNI2, PLS3, MYBPC1, ADGRF5, NUAK1, SHC1, COMP, IRX5, ZNF160, KRT8, ZNF611, CRABP2, DAZAP2, SLC12A2, MFAP2, CMAHP, PAPSS2, LXN, VLDLR, PIH1D1,
MYOT, TPM3, VEGFC, NFASC, PKIA, NELL1, LMCD1, GRB7, RGS16, CLEC3B, SLIT1, IL6, GPC3, AHNAK, TWIST1, FNBP1, TAGLN, CAPRIN1, ACP1, SUV39H1, NBPF10, RIN2, NLGN4X, MLLT3, CILP,
MFAP5, MAB21L1, EREG, LIMCH1, AGR2, HOXC6, GINS4, CXCL5, PRPF4, RAB4A, HSPA6, CA4, ARL6IP5, KLHL41, ATP8A1, ACD, PRNP, ACKR1, CCP110, POPDC3, SPEN, EVI2A, GREM1, RBM47, CCN5,
CD1E, IKZF1, SLC25A46, ATP8B1, NR4A1, ZNF665, NNMT, SYT1, RFX5, ITPR1, ANOS1, IRS2, DKK2, DLST, CCN2, AZIN1, DYRK3, CHEK1, PHLDA2, FLT3, PDK4, SEMA3C, CDV3, CGRRF1, UBE2E1,
USP13, PRPS2, GOLT1B, ZNF430, DUSP3, GULP1, OGN, DHRS2, ATP2A1, CYP4B1, EGR2, MEG3, UBR7, RFTN1, SERINC1, CORO1C, CHRNA3, RIOK3, GOLGA8A, CDH1, REEP5, CD55, PIGA, CEBPG, SDC4,
SCN3A, RGS10, THEMIS2, SLC31A2, BIRC2, PELI1, POLR1B, TRAM1, MYOZ2, EIF3H, MCM2, SERINC5, RPS17, CD1B, MYBPC2, FHL1, ACAT1, NID2, SLC43A3, COL10A1, FKBP5, EPAS1, SYNE3, CYBRD1, CCNA2

Decreased expression (249):
FGFR3, DNAJA3, LYZ, RPS4Y1, AQP3, CHI3L1, TCN1, PLBD1, S100A8, GNAS, PLIN2, CASP10, MSX1, PLTP, ALOX5, HOPX, GZMA, OLFM4, SRC, MARCKSL1, KDM5D, S100P, AGT, GATM, CST7,
BCHE, VCAM1, JCHAIN, SLC25A13, RASGRP1, KRT6A, HPGD, FOXF1, S100A12, SORBS1, PRF1, SERPINB5, CD74, EIF1AY, ARG1, AHNAK2, CHKB, WASHC4, MUC5AC, A2M, CSF2RB, NKG7, MSRA, S100A9, APOL1,
SDC3, AK4, SLC6A8, KANK1, CXCL10, PI3, CYP3A5, HAMP, KCNMB1, CLDN10, CALR, GZMK, CX3CL1, PRUNE2, NIBAN1, IGFBP5, CLCN3, LRIG1, ACTN1, TNFSF10, AKT1, SUB1, OGFOD3, LEF1, KLK10,
COG2, SORD, CCDC86, S100B, MAN1C1, ANO1, S100A7, TLE4, CFI, LTF, IL1RN, BBOX1, MTMR11, MICALL1, GIMAP4, GBP1, TSPAN12, CYFIP2, ACADVL, PDE8B, ANXA10, RRBP1, ZFP36L1, GZMB, DUOX2,
LCN2, TUBA4A, ATP5MF, SLC2A10, ACKR3, ECM1, RPN2, TRIB2, NCAM1, GALC, SLC47A1, EPB41L1, KRT16, AZGP1, WLS, CCL4, CEACAM5, NME4, SERPINB9, FCER1G, CD53, PIPOX, CCL5, KRT1, KLRB1,
CXCL9, C1QB, TUBB2A, LGALS13, DCHS1, DEFA4, SLC25A11, ID4, PBLD, PFKFB3, SLPI, CXCL11, WFDC1, SLC2A4RG, SERPINB3, P4HA1, ALDOB, PRAME, FKBP11, AKR1B10, FUCA1, GSAP, PTCH1, CEACAM1, C1QA,
HERC5, FGG, ERBB2, MFAP3L, PDZK1IP1, COX6A1, AMPH, SCRG1, FLOT1, PIN1, SLC39A4, GPI, TMEM184B, IFITM1, FAM3C, EYA2, MTTP, S100A2, PEPD, ARFIP1, TUBG1, THOC2, HP, GLDC, BHMT2,
TSPAN13, GAD1, IFI44L, BHMT, ALG8, CANT1, TRIP6, LYPD1, CYP4F3, TRAF5, CCL20, ADGRA3, ANKRD27, WFS1, TMEM147, NMT2, SLC25A1, SAMSN1, FAXDC2, GCDH, ANKRD46, GPR65, GZMH, FXYD5, FCGRT,
ACO1, PIK3R1, MT1F, RAMP1, OSBPL10, WASL, COL3A1, LPP, RUBCNL, TLE1, MEIS2, C1S, IDO1, CDK2AP1, SPRR1B, ITK, MMP9, KRT13, HLA-DRB1, SMCHD1, TSFM, ITGA6, POLE2, ZMAT3, FOXO1,
SOX9, DYNLT1, ABCA1, ALDH6A1, PROM1, ALDH2, IL33, PRSS21, IL18RAP, HAL, RPS27L, ELANE, ELP1, JADE2, GDI1, TGFBR3, AKAP7, OS9, ADAMDEC1, ARAP2, NCOA1, POR, VAMP1, SLC6A14
